Silenced gene: BARHL2
Species: Homo sapiens
Database: CM4AI KOLF21J CRISPRi Gene Perturbation Atlas, Harmonizome

Up-regulated genes (217):
BMP5, C6, HEATR9, FBXO39, VCX2, TPPP, FGR, BHLHA15, ASPHD2, PNPLA8, PTH1R, CDCP2, CAPNS2, TMEM88, KLK5, AFG3L2, OR5A1, INSRR, ITGAL, CCDC198, LHX3, BANP, SMAD2, NIM1K, S100A7,
SPEGNB, PROP1, TLR6, SRSF1, KCNA1, ANKK1, C1QL3, IFITM10, CBLIF, IQCJ, DNTT, LRRC25, FAM209A, ITGB3, OR8G5, GALR2, SERPINA11, LMOD2, SELENOP, ICAM1, CPLX3, TLDC2, TGM1, SLC5A1, PRSS36,
NUP155, ITIH6, C22orf31, GOLGB1, SMIM41, SPACA6, LY86, PSAPL1, LYLDT1, CFAP69, SULT1A4, TMC2, UBE2NL, SCIN, PLA2G5, PGBD4, PCDHA7, SLC28A2, ELAVL4, SH3KBP1, ZBTB38, GMFG, PRSS38, BANF2, RANBP1,
MICB, FNDC3B, TMEM176A, NOG, GNG8, OPRK1, CD8B, FAM3A, ALPK2, ABCA12, C2CD4A, MYOM3, MYF5, DCHS1, ALOX12B, CHRNG, NTF4, ATP6V0D2, KLK12, TARS2, MKNK2, CSF2RB, SLC10A5, EPG5, THOC5,
LMAN1L, NIPAL4, KCNJ9, FSCN2, GRP, SLITRK2, DBF4B, ADGRF5, THEM6, GH2, ZAP70, DSG3, AMDHD1, APOC4, USH1G, ITGB1, SPATA45, ABCB11, NOX3, SMCO3, PARP1, DYNAP, HAO2, DDX39A, MMRN1,
HEPN1, PCDH8, POLA1, TAP2, TRIP10, PCDHGA3, ZNF703, GAL3ST3, ITPRID1, C9orf57, TRIM7, ASTL, TMEM121, DYRK2, CNTN6, IHO1, NACA2, GFY, NPPC, STRIT1, KLHL22, PCSK1, EHF, INHBC, CHMP3,
IQCF1, FEM1A, OC90, STOML3, PTPRQ, OR2L2, CCDC38, ANXA1, CCN3, DIRAS2, RHAG, CASP8AP2, FGFBP1, TUSC2, TGFBR3L, PRSS33, EDAR, TLR10, TRAPPC6A, KLHL33, MS4A5, TRIM50, CLDN9, SPDEF, IL9R,
GAPDHS, PANK4, MSANTD4, PSMB5, WNT9B, TESPA1, ACOT1, TBPL2, PHETA1, DOK1, OSGIN1, TSG101, KLHL29, TBX18, TGM6, ECEL1, PRDM8, PSKH2, GOLGA8R, SYTL4, PSMA8, SEMA3E, URAD, IKZF1, CHRM4,
C2orf69, ABCA10, UTRN, CFB, MUCL1, CELA2A, EIF4G1, PITX3, CCDC87, RBBP4, PLCXD3, ORC6, LIN7A, LGALS2, IFNL4, ZC3H12D, ZNF485
